Increased/decreased resistance to drug in HT-29, Hydroxychloroquine 30.0 µM
Homo sapiens, BioGRID ORCS

A CRISPR screen was carried out to identify affected genes in the hydroxychloroquine (HDC) treated cells. The top gene hits with an FDR < 0.01 are noted. Negative beta scores indicate depleted genes and positive beta scores indicate enriched genes.

Cells: HT-29 (Colonic Adenocarcinoma Cell Line)
Setup: Drug Exposure, 14 Days, Hydroxychloroquine 30.0 µM
Phenotype: response to chemicals
Library: Brunello (human) (CRISPRn, knockout, Cas9)
Format: Pool, positive and negative selection
Genes scored: 19114
Analysis: MAGeCK-MLE
Hit criterion: Score.1 (Beta Score) < 0.0 AND Score.2 (FDR) < 0.01 OR Score.1 (Beta Score) > 0.0 AND Score.2 (FDR) < 0.01
Study: Akinci E (2022)

Hits (1330):
GPN2 SACK1H RPL8 NEDD1 POLD2 ATP6V0C WASHC1 PPP6C RPP21 ECD TMED10 CENATAC ALG2 TIMELESS VPS13D RPL11 PRMT1 CHMP2A RPL34 RPA3 POLR2L FNTA PPP4C CR1L ITFG1
INTS1 SRSF1 MYC FIP1L1 TAF6 USP17L28 PSMD3 BOP1 CAPZB SLFN5 HDAC3 WDR77 REPS1 MVK EIF5 PSMB4 KANSL3 NBAS ELOB RPL18 UXT KANSL2 PITPNB ATP6V1C1 PREB
CIAO2B NOP56 TBC1D3C METTL3 SACM1L COPS6 NUTF2 ATP6AP1 EXOSC9 INTS15 KRT18 GUK1 VARS1 VPS29 ILK POLR1C NAA38 AARS1 RBBP4 POLR3B UTP3 YARS1 LRRC37A3 TCP1 ZNHIT2
VPS25 CLTC CCNA2 NHP2 MFN2 TTC27 NOP2 HEMK2 PSMA6 DTYMK ILF2 GINS2 ARMC7 RPAIN VPS52 OGT TBL1XR1 NHLRC2 CIAO3 TTC1 ANAPC11 GFER POLR3H ICAM1 SCAP
PSMB10 CLP1 UBL5 LUC7L3 HSPD1 HSPE1 FDX2 MARS1 SMG5 PSMB5 RANGAP1 POLR3K TRAPPC5 OR11H2 WDHD1 CHMP6 AGAP4 NLE1 UBA1 SPDYE6 GFPT1 MTREX SF3B5 RABIF RAB6A
SOD1 DDX42 HARS1 EIF6 SAMM50 MBTPS1 CTBP2 TEDC1 ALG1 PSMA5 SUPT16H RNF20 USP17L22 RPL7 PCBP1 SF3B3 EIF2S3 HMGCS1 PKMYT1 VPS53 SEH1L DDX20 POLR2I CSNK1A1 MIS18A
VPS51 STX4 RPL23 RPLP0 MBTPS2 RPL10 THAP12 RPS8 HSP90B1 KARS1 EIF4A3 PRPF19 WDR18 CNOT3 TERF2 H3C15 DCAF13 COG8 THAP1 U2AF1 TRAPPC4 SLC3A2 RPL19 XRCC6 POLR2F
BANP LSS TIMM44 SUPT6H DHPS NAB1 DGCR8 TBC1D3D REV1 CUL3 ABCB7 RABGGTA TRAPPC11 GNL3 CENPW ARIH1 EIF3I GRPEL1 RFC5 ELL CCT3 TOMM70 JTB SPTSSA RPS20
TNPO3 TRIAP1 DDX54 MED11 TOMM22 COASY RGP1 PHB2 PTDSS1 BMP7 EFTUD2 RPL6 INTS6 TP53RK RPL37 VPS28 SRSF2 RFC3 CHAF1B ANKFY1 PCYT1A PTPN23 NELFCD SNRPF TINF2
TBCC RPL27 SMC5 POLR3A SEC61A1 BRF1 SOX9 GPHRB ATXN10 NEDD8 USP17L11 RPL24 RUVBL1 CDC45 COPS4 SYS1 PTPMT1 RPF2 GTPBP4 DCTN5 ZFP36L1 CDK1 CENPM ORC6 MCM3
RACK1 PFDN2 SNF8 CCT2 GEMIN4 SPINT2 KPNB1 WEE1 NAA30 NCKAP1 ATP6V0B KDM5C MAT2A TPX2 XRN2 RPS14 MCM7 DDX6 OSBPL11 OXA1L HMGCR DAD1 NAA10 RPAP1 SF3A1
MED12 VPS35 YRDC ARFIP1 PSMG3 USP17L25 DBR1 PLRG1 ACLY SREBF2 SRP14 CCT7 SNRPD1 GINS1 SF3B1 LIN52 ATP1A1 POLR3C NSMCE3 TXN GARS1 SMC2 RECQL4 SMU1 GPN1
NMD3 NUDCD3 MON2 SFPQ RRS1 RIC1 NUS1 EPRS1 SLC39A7 ALG11 NOL10 TBC1D3L B4GALT7 TUBGCP3 LARS1 SRRT DNMT1 RPS9 SEC61B SQLE ARF1 IMP3 PDPK1 RAB3GAP2 DOLK
EIF2B2 METAP1 RPL10A PSMD4 DNA2 E4F1 VPS72 CDC7 EIF5A MGA PPP1R11 KIAA1217 HNRNPU DYNLRB1 VMP1 USPL1 LSM2 KTI12 CT45A5 POLR3E GTF2A1 USE1 PFDN5 RPS13 CHERP
RAB10 ALG6 MAK16 CLINT1 DCAF1 PHAX KLF5 NUP85 ISY1 PIK3C3 SRP54 AGR2 PMF1-BGLAP ABCF1 NOM1 COG4 ATRIP PRIM1 VPS33A VMA22 ZNG1E INTS4 PSMB3 CNOT9 EIF3C
TUBGCP6 TBCE HSD17B10 MMS22L RPL12 PSMD7 ABHD5 TUBB4B TBC1D3K VPS11 ABT1 CTR9 CRNKL1 MRPS35 VIRMA VMA12 SFSWAP TIMM29 ZSWIM8 ZNHIT3 TAMM41 SS18L2 RPS26 ZNF626 PRMT5
INTS11 PSMC4 SLC11A2 AHCYL1 UBE2D3 RRM1 DCTN1 RPL23A KCMF1 TRAPPC3 PTMA LSM7 RBM8A RPL17-C18orf32 CCT5 RPS18 TNRC18 NR2F1 EEF1A1 GTF2E2 VPS41 SBNO1 CGB1 GOSR2 DCTN6
OSBPL9 CARS1 THOC3 EIPR1 SNRPD2 POFUT4 CT47A3 PSMD8 ZRSR2 GEMIN8 ATP5F1D HAUS5 CCT4 NIPBL SEC23B RPL3 SEC13 WDR82 IPO13 MCM5 RPL36 CENPN COPS5 NUDC NACA
FOXP1 DNAJC11 KANSL1 INTS8 MOCS3 TOP2A RPL31 SNRPD3 HINFP NAA25 TP53TG3B NARS1 FBL PSMC5 NUP160 H3C13 ZBTB35 POLR1F VRK1 SLC52A1 DHX16 SOD2 GTF3C1 SBDS SMC6
SCD UBA52 NAPG RPN1 COP1 PBRM1 NUP205 EIF3G RPL9 PSMA3 FUBP1 TXNRD1 BUB1B DTL DARS1 TTK PDCD2 YARS2 FTSJ3 EIF1AX TBC1D3 DDX41 UHRF1 EXOSC2 FETUB
TSFM FAM25G SMC4 BLTP2 SUPT4H1 H3C14 HSPA5 TICRR WDR25 POLA2 AP1B1 CTDNEP1 DHX9 PPP1R8 MED30 TSR2 SEPTIN7 CTNNB1 RFC2 CTAG1A FAM174C ANAPC2 SKP1 CLNS1A SRBD1
PLK4 IK RPL27A POLR2G PRR20D SRSF3 STARD10 MPHOSPH10 USO1 HAUS4 CRCP TTC7A SRRD METTL16 ANAPC13 PSMD2 ATP6V0D1 C5orf34 SPDYE1 FGL1 ACTR10 NELFB CPSF3 LTO1 EIF2S1
RPS25 PRMT7 LCMT1 CDC50A TRIM37 GNL2 NELFA MED14 TRAM2 ANAPC1 AP1G1 SPDYE2B RPL15 SNU13 PTBP1 PSMB2 CENPK SUGP1 EWSR1 THG1L SERF2 SEC22B EXOSC6 USP39 CCNH
SPC24 VMA21 TRAPPC1 GOLGA6L9 HYPK ZNF638 PGM3 MDN1 DHX15 GMPPB PCBP2 VPS16 THOC5 FNTB GPC5 INTS13 EEF1G UBE2N XPO5 EXOC5 AP2M1 TRNT1 PCID2 SAP18 EIF3D
LEMD2 SPTLC1 NUDT21 URI1 TUBA1C RNF40 JADE2 FAM86B1 ORC3 USP17L18 VCP GART NXPE4 ERCC2 SDF2 IMP4 CDC16 GOLGA6L1 NUP88 PMP22 CDK9 RBM10 SMG7 FPGS DOP1A
BCAS2 THAP11 RTCB POP1 OR4F29 WDR74 TAF1C RTEL1 CDH1 MRPS2 NSF SMG1 ASL DDX21 ASCC3 ATP6V1D ZNF581 ARPC4 MTHFSD POLE2 USP17L19 MAPK1 LAMC2 GMPS CHCHD4
KEAP1 SETD2 TARS1 SRSF7 SRP72 TIPRL CDC5L NSL1 RPL17 CATSPERB PAK1IP1 SPCS3 UTP23 RPS16 PTP4A3 RSL24D1 IMPDH2 PHF5A TMED2 BCS1L HYOU1 TPR SMARCA5 LINC02915 MSTO1
EMC7 TLN1 RPF1 ZNF384 ARHGAP35 TIPIN NOP53 SPNS1 TTI1 DHX33 LSM4 CEBPZ ZNF592 SPDYE2 RACGAP1 MRPS18C TBC1D20 GBF1 CAD GINS3 FAM157A SPC25 BRD9 AFG2B CABIN1
TUBGCP2 POLR1E SETD1A MTOR METAP2 PPP1CB ZBTB7A HYCC2 EIF3E RARS1 C19orf25 LAMB1 CHD2 EXOSC4 CGB8 WDR70 NUMA1 ENPP1 INTS5 FOXA1 HMGB1 MYBBP1A TUBA3C DDX23 ATP5ME
ERH RPL35A FARSA RB1CC1 SNRNP200 PROK2 LRRIQ1 CHMP7 ID2 YAE1 PHF8 RPL13A RPSA ACTR2 NOLC1 NAA50 GOLGA6L6 CARM1 GPKOW LSM8 NUP98 UBE2G1 CCT6A RGPD1 MIS18BP1
ARL5B DNAJC17 SNAPIN ARID2 TARS2 RABGEF1 CMPK1 ISCA2 OSBP EIF2B4 ATP9A METTL14 DENND4C E2F7 COA5 NUP155 INTS3 IPO7 CYCS SURF6 CHD4 RPS17 CTAGE15 TRIM43 EIF4E
H2AB3 ST20-MTHFS ATOH8 POLRMT ELP1 PPP1R35 PDE4DIP OR2K2 RNF103-CHMP3 DDX3X TMEM208 LSM11 RTBDN GET1 POLR1H PACSIN2 KRTAP10-6 IARS1 PCNA RPL32 NOP58 RPP30 BUD13 ADRM1 MED25
ZBTB17 LYZL4 SNRNP25 TRMT112 ENSA DHX37 OBSCN SNRPB2 ACTL6A TENM2 COPS3 GALNT11 UTP15 RPL36A-HNRNPH2 NPLOC4 NBPF9 GTF2A2 ERCC3 ANKRD49 DUT POLR2J GGPS1 LARS2 NBPF15 RNGTT
FAM25C RABGGTB RPS15A MT1B ATP6V1A EMC2 UBE2I PELP1 EIF2B5 RPS2 CDK2 RCC1 CCAR1 TSEN2 AGAP11 LRATD1 BARD1 PAXBP1 STIL CITED2 NUBP1 UBE3A GINS4 CENPA MCRS1
H2AB1 INTS7 DHFR MRPL43 C1orf115 PSMA7 SUPT5H SRSF10 RNASEK PWP2 STAT3 CCDC82 SMC1A HTRA2 RIN1 VHL KRI1 TTI2 CDK12 USP17L29 USP17L27 SNRNP27 PIGW AOX1 PPM1A
RPL35 SLC34A3 TMEM41B MTHFD1 RBX1 BUB3 ZCRB1 ALDH16A1 SRP68 IL4I1 SSRP1 COX6A2 EXOSC8 HMMR XKR4 CIAO1 RBP3 SPAG9 PPIL2 ZC3H8 RAB2A RPS11 NOB1 PSME3 POLR3D
SRCAP-AS1 NME3 DICER1 AMIGO1 RBM25 SDHC FDFT1 NUP43 PAF1 BRK1 FAU MCMBP TSPAN13 DMAP1 EPOP PRR12 TIPARP HAUS1 TEFM CPSF2 DDX47 SUMO2 CCDC174 NAE1 NUDCD1
ARFRP1 SNW1 RPS3A MRPS10 LRR1 HERC2 UBA2 HNRNPA1 MYO15A AP3M1 ZNF207 DEFB125 SSR4 NCAPG RSPH10B HIRA SDAD1 POLR3F SLU7 YLPM1 PPP1R10 IFT54 NSA2 CCDC12 ZBTB11
ARHGAP33 TRAPPC13 KLF16 RFT1 LAS1L MCM6 SYMPK PNMA6A SEM1 ESYT2 TRIB1 ZNF407 MRPL51 CPSF6 UTP6 AP2S1 MRPL57 DPM3 CAPN13 EXOSC3 EGFR NAPA ELP3 TMEM52 SPINT1
ALG13 POLE POT1 TCF7L2 POM121C SMARCB1 LIMS4 PAQR5 MAFA HNRNPUL1 MRPS12 NFS1 MPDU1 MED8 SEC63 LRRC15 TSLIG3B GLMP KCTD10 GPR161 TRAPPC2L DGKQ PNO1 KCP YJU2
NCOR1 GADD45GIP1 ELOVL1 FAM50A HJURP ETF1 CDC23 SPATA31E1 F8A3 BUD31 ZNF512B AP3D1 LEF1 EMC1 RBM39 ANKRD17 ANKLE2 PSMB7 CPD ZWINT DENND3 SAP30BP UBE2L3 ZNF540 TANGO6
NES GEMIN2 WRAP53 SNRPG F8A1 HMGA1 RTTN STARD8 YKT6 ESRP1 TBL1Y RPL18A NOC2L SRRM2 FGL2 PPIAL4F XYLT2 SEMA6B SINHCAF FNDC9 ANHX ZW10 TAF8 HSD17B12 TRPS1
CT47A10 TMEM131 SLFN14 C1QBP ZNF148 ZNF823 SNAP23 TUBGCP5 TRA2A BCLAF1 PSMD14 MICOS13 CXCL16 CAB39 CFAP20 GATAD1 DDX56 CDK6 OAS2 NOL9 URB1 GATC NUP37 GTF3C6 URB2
GPHRA MTSS1 PIGY IL9 RPLP2 GPS2 GOLGA6C CHURC1-FNTB UBA6 KRT7 ARPC5L PPP6R1 EHMT2 NIBAN2 PSMG1 SPRING1 SLC25A26 CSAG3 RAB1A LSM12 MCM2 TENT4B PTCD3 CHORDC1 ATP6V1G1
CDC27 TBC1D3F PMPCA NSMCE4A PSMC6 MCL1 HAUS7 PIGH QARS1 UBA5 RAB11A LETMD1 SRCAP TSLIG1 PET117 RBM18 RRP9 MED23 AFG2A COPS2 CLIC5 RPL37A DDX5 RCC1L MRPL28
TSC2 DNAL4 UBA3 PCF11 KHDRBS3 YEATS4 USP17L30 RPS19BP1 NPW CENPE ETS2 PPP2CA HSPA1L FAXDC2 TEX10 ACAT2 AKAP10 TBCD XRCC3 PCCB PSMC2 CD276 SNRNP70 GNL3L MSMP
DUX4 TRPM7 RMP64 NIP7 DNAJC2 TUFM PRELID3B IST1 UTP20 SLC7A6OS RPN2 EXOC4 BRAP GAPDHS PTPA PGAM1 NCF1 NCAPD2 HTT BST2 CDK5 OR4F21 NSMCE1 SP140L SF3A2
NPR2 TPSG1 TUBD1 PSMD1 MYH4 SDR39U1 ACTB PPP1R12A AFG3L2 TRIM4 AURKB FAM227A MRE11 CINP NUF2 GPR62 DEPTOR YIPF2 SAMTOR EP300 USP10 SERPINB3 NFIA CNR1 HSFY1
TMEM128 MYH7B PTPN1 SH3BP1 INSIG1 DYM LYZL2 EYA3 CTBS RPS6KA1 EXPH5 CD300LB FKBP6 POMGNT1 GNAT2 C20orf203 HLA-V RECQL ZNF280C ZNF475 CCL4L2 MMP3 CREBBP PEX13 DNAJC4
HLCS ZNF676 GHRL PPEF2 SSBP3 OR8J3 TNFAIP8L2-SCNM1 IFT81 RETREG1 CLUH RSAD2 PINLYP HDLBP CCDC126 RGS16 CCL27 ACTL7B SNX22 TSPAN3 ARHGAP12 TBX3 SMARCA2 SUPT7L KRT1 YWHAB
SLC45A2 ENOX1 EAF1 ZFYVE16 NDUFC1 KCNK1 ZNF366 TCF12 MID1IP1 RALGAPB ROR1 SYNC SLC35E3 MANEAL CSNK1G2 ZBTB45 ACOT12 GH2 TMEM63A ABHD16B ZSCAN5B CSN2 FANCD2 PAK3 CCDC172
RABGAP1 SLC27A2 DEFB126 ECHDC1 TRPC4AP UBXN10 PEX3 MS4A6A SMPX GCC1 DLGAP2 S100A7P3 CA10 LINC01619 E2F3 CPSF7 KCTD18 PPP1R16A PHF21A MGAT4D SPEG RNF7 BRD10 VEGFD VNN3P
INPP5B GYPA HESX1 PBOV1 SLC44A4 FABP3 KMT2D CFAP221 CYP4A22 YWHAQ PEX5 SNX17 PEX6 SURF4 PRDM1 DCUN1D4 CHP1 PTEN CSNK2A1 SLC4A7 TMTC3 SYT8 GNPAT PEX7 PEDS1
FAR1 LAT PEDS1-UBE2V1 AGPS FAM228B
